Gene list: CPC002 HCC515 24H-pravastatin sodium salt-10.0
Species: Homo sapiens
Database: Enrichr library LINCS L1000 Chem Pert
Set type: genes differentially expressed after treatment with a drug or compound
Resource: https://clue.io/

Up-regulated or higher (42):
ADAM17 ALDH6A1 ARHGEF6 ASB4 ATG12 ATP2A3 ATRX BCL7A BLOC1S1 C11orf71 C1orf35 CACNA1C CBLB CDC14B CEP135 CEP68 CGREF1 CUL3 DEPDC5 F11R FN1 FOXG1 FOXJ3 FRS2 GABRR2
GCAT GNA15 GOLGB1 GOLPH3 GREM2 GRTP1 H4C4 HESX1 IKBKB IKBKE KRT12 MIR9-1HG MKNK1 PARD3 PCK2 RETREG2 TNFRSF4

Down-regulated or lower (75):
ABCA6, L1CAM, PTPRJ, OSM, NPRL3, AKR1C3, TRAM2, CTRB2, RELB, PLP2, COLGALT2, IMPG1, VIPAS39, MARS1, NCAPD2, GALR1, ALDH18A1, OR2W1, ADARB1, PRDM16, GPR65, EPHX2, JAG2, ITSN1, ADCK2,
MIS18A, LAMB4, NRG1, IGHM, PDIA6, PPP1CA, FAM234B, IGHMBP2, TBC1D1, ITGB5, KTN1, KRT19P2, COPS7B, HUNK, GINS3, TCFL5, NENF, GAPDH, KIFC3, CXCR5, LRTM1, SMYD3, DTNB, NPTN, NCK2,
RTN3, MFNG, QKI, CD164, COPS8, CDC42, SOS2, FUT1, PPP1R13L, PRR14, CXCL2, NYX, TLE1, PNLIPRP2, DOCK9, PIH1D1, GOLT1B, IGFBP1, PCNA, HMOX1, PRPF18, APEX1, HNRNPR, LOX, BRD3OS
